Cevimeline
Homo sapiens, Enrichr library LINCS L1000 Chem Pert Consensus Sigs

Set type: genes differentially expressed after treatment with a drug or compound
Resource: https://maayanlab.cloud/sigcom-lincs/#/Download

Up-regulated or higher (246):
GLIPR1, SLC16A1, EAPP, CSTB, MSMO1, PCTP, EYA2, OLFM4, COG7, IMPA1, S100A12, CLDN8, LYZ, PADI2, PDZK1IP1, MYCL, PAN2, MPO, DLST, SLC4A4, GOLT1B, ATP5F1A, SRGN, LEPR, ELANE,
GPX1, PLPBP, ALDH1A2, MARCKS, MME, ATP10B, SSBP1, SIRT3, ACOX2, ENO1, ANXA1, NDUFB5, HEXB, SPP1, ENC1, HSP90AA1, CCNG1, SLC22A4, ELF5, ANP32E, CLDN10, SMC1A, CEACAM5, S100P, PLBD1,
HLF, EDN3, LY75, DMD, PEG3, RRS1, LGALS1, HSD11B1, RCN1, IARS2, TSPAN6, CSTA, AKAP7, AKIRIN1, RARRES1, WASHC4, SLC6A14, KLF2, SNRPD2, ABCG2, ACTA2, ARL6IP1, ZFP36L2, RPS26, ARPC5,
CASP2, MT1E, HLA-DRB1, CLEC11A, S100A8, RPL13, ADD3, FCN1, VCAN, TARP, COL6A3, DLK1, LTF, AK4, RAB11FIP1, MS4A3, VRK3, FMO2, IQGAP2, AMD1, KDM3A, SLC4A1, IGFBP2, CD200, HSPA1A,
SLC2A10, TYRP1, ID4, MIF, NR2F2, PGAM1, UCHL1, SPARC, ALDH1A3, DCXR, IER5, PON2, ECHDC2, S100A10, SERPINB1, GALNT1, GPM6B, CD52, CCT4, GABRP, FOSB, SELL, IFITM3, CREB3L1, SNCA,
PNMA1, PROM1, TALDO1, VIM, GPI, ANXA2, RPL36, THBS1, HBD, RPS5, SERPINA1, KLF10, PAH, CEACAM6, HSPD1, AOC1, DAZAP2, DNTT, LMO4, GOLGA8A, S100A9, CCNB1, BBOX1, IFITM2, SERPINB2,
TSPAN5, SATB2, LSM1, SNX3, NME5, EGR2, DHTKD1, HNMT, LYN, GAS1, JPT1, PTX3, ALAS2, ACTN1, GALNT3, PPA1, CDC20, CEACAM1, HOPX, UQCRC2, PAQR6, GATM, EIF3I, TF, UBE2E1,
SERPINF1, TUBB2A, SLC44A4, KLF4, PTN, B2M, SUV39H1, APOC2, RPL29, BAALC, CCDC85B, RAD23B, GSTP1, GM2A, TNFSF10, SUCLG2, TCN1, ANXA6, CXCL12, CKS2, ITGAE, CTSG, ADH5, PHLDA1, METRN,
TNFAIP3, STAR, NUSAP1, CFAP20, PDIA3, CD59, EIF5A, COX7B, MXRA7, FCGBP, CST3, EIF2S3, CDC25B, GJA1, SPINK2, CCND1, MMP7, ATP5MG, PTGER4, AGT, EIF3F, MNDA, CHI3L1, RPL14, IFITM1,
MMP9, ERLIN2, ANPEP, LDB2, GSTO1, NLRP2, FERMT1, CHCHD2, CXCL8, VPS35, LCN2, STEAP1, ATP5F1C, NPR3, FBXL12, FAM171A1, TSPAN8, TARBP1, IGFBP5, KRT5, MYB

Down-regulated or lower (242):
ABCA3 ABCG1 ABHD3 ACKR1 ACSL1 ADCY1 ADGRE5 ADGRF5 ADIRF AEBP1 AHNAK2 AKR1C1 AKR1C2 ALOX5 ANGPTL4 ANKRD10 ANOS1 APOD AQP3 ARG2 ARHGAP29 ARID1A ARNT2 ASNS ASPN
ASS1 ATP2A3 ATP9A AXL BCAM BEX1 BMP2 C1QA C1QB C2 CACNA2D2 CADM1 CAMSAP2 CCL20 CD44 CD55 CELSR1 CFD CHAC1 CHIC2 CIT CLEC2B CLGN CLIC5 CNPY3
COL4A5 CP CREB1 CRKL CRTAC1 CTSL CXCL1 CXCL10 CXCL9 CYFIP2 CYP4B1 DAXX DCHS1 DCLK1 DDX3Y DEGS1 DES DNAJC12 DNMT1 DRAM1 EIF1AY ELN EMP2 EPHA2 EXT1
FBLN1 FBLN2 FBN2 FGD6 FKBP4 FRZB FUT1 GABRE GAS6 GEM GFPT2 GRK5 HAMP HOXC10 HOXC6 HOXD1 HPCAL1 HSPA13 HSPB8 HSPG2 ICAM1 IFRD2 IKZF1 IL6 INA
INPP5A IPO13 ITIH5 ITPR3 KCNK3 KCNS3 KDM5D KIAA0040 L1CAM LAMA5 LDOC1 LIMCH1 LMO3 LPAR2 LPCAT1 LRIG1 LTBP4 LY6E MAOA MBTPS1 MEOX1 MET MFAP2 MFAP4 MGLL
MMP1 MN1 MSLN MTCL1 MTRR MTUS1 MX1 MXRA5 MYOF NAV2 NBEA NCOA3 NDRG1 NECTIN3 NELL2 NFKB2 NIT1 NMNAT2 NMU NNMT NOVA1 NPEPL1 NPTX2 NRIP1 NUAK1
NVL NXN OGDH OLFM1 OPLAH OSBPL10 OSMR PDGFRL PEG10 PEX11A PLAAT3 PLEKHM1 PLPP2 PMM2 PNOC POGK POLG POLG2 PPL PPP1R13B PRAME PRKCI PROCR PTGES PTGS2
PTP4A3 PWP1 PXDN RAPGEF5 RBCK1 RBPMS RCAN2 REEP1 RELB RETREG1 RGS5 RPS4Y1 RTN1 SCGB1A1 SCUBE2 SDHA SEMA3F SHMT2 SLC12A7 SLC16A6 SLC29A1 SLC2A6 SLC35D1 SLC38A1 SLC7A1
SLC7A5 SLCO3A1 SLCO4A1 SLIT2 SNAP25 SPOCK2 ST3GAL1 ST6GAL1 ST6GALNAC5 STAT3 STC1 STEAP3 STIP1 STMN2 SYBU SYNM SYT1 TACC2 TAP1 TBC1D9 TENT4A TES TFPI2 TGFBR2 THBS4
TLR2 TNFRSF10B TNFRSF1A TPSAB1 TPSB2 TRIB3 TSPAN15 TSPYL5 TTC39A UCP2 UPK3B VWF WDTC1 ZHX2 ZNF217 ZNF395 ZNF532
